Gene list: doxorubicin homo sapiens gpl550 gds846 chdir
Species: Homo sapiens
Database: Enrichr library Drug Perturbations from GEO 2014
Study: GDS846
Set type: genes differentially expressed after treatment with a drug or compound
Resource: http://www.ncbi.nlm.nih.gov/geo/

Up-regulated or higher (737):
CCDC34, PCBP4, MPDU1, GCC1, RBM25, TMEM267, UQCRC2, PLIN4, YWHAG, ATP5MJ, PAX6, LSM4, GALC, IL1B, ZNF416, EXOC1, CCND1, S100A3, QRSL1, ZMAT2, AK026794, TSC22D1, AK023519, CEACAM3, CUL3,
GPR37L1, FANCF, AF086013, ALDOAP2, ELOB, CLDN11, RPL15, KRT4, C19orf33, PTPN6, PORCN, TSG101, LRRC49, MRPS28, CTSZ, H4C4, MC5R, AK021540, DUSP10, AL117552, SCHIP1, BIK, AK000106, LTBP2, ST8SIA3,
VDAC3, FIBP, 19890, ARFGEF3, EZH1, RHBDD1, GNA11, ESF1, EEA1, ABCA1, CAPN6, PCTP, DOCK7, AL050039, NEK2, RHOB, NIPAL1, DENND11, SOX3, PREPL, BBS1, EIF2B2, CCNT2, TMEM63A, FN3K,
SSR1, FZD7, AK022370, VEGFA, AF146693, ACVRL1, RPL17, AMPD3, AL080112, ZXDB, CD9, RRN3, SEC24D, NDST1, GTF2H3, AF086554, BTAF1, AF070564, VPS13A, CDH6, PIGG, LY6E, ESYT2, COX7B, ARL6IP5,
GAREM1, L77591, D28363, KITLG, USP14, STUB1, AL050032, CRBN, ACADS, CEP350, IFI30, REXO2, STIL, AK000840, AK021630, AK023112, RGS12, AF086284, ZFAND1, SCOC, CLDN15, OCEL1, BLNK, MYG1, MKLN1,
POU2F1, AP3S2, INPP5D, FAM8A1, RPS6, TLE2, IFIT3, PATZ1, 17838, MDH1, U62325, AF075111, 18635, ENDOG, SCLY, RIC8B, SEC62, GPX1, APMAP, AK024225, CCSER2, AL109700, NR2F2, ZDHHC20, SRPK1,
FBXO28, THOP1, APBB3, ROBO3, ACTA2, AK022150, ZNF536, SNRPB2, EIF1B, PPP1R12B, UTP25, CAMP, HSPBAP1, FBXL20, STC1, H2AZ2, RO60, RANBP2, CUX2, DCAKD, CEP170, RPS6KA4, PIGX, 11630, SLC25A38,
ZDHHC9, NAV2, AK027199, ZNF79, RRAGA, HUWE1, CALCOCO1, PIK3C2G, PIH1D1, RABEP1, SEL1L, AK021499, AF086026, COPS4, OXCT1, FLJ41757, AF086220, TAF4, PFN2, HIGD1A, SREK1, SLC25A27, AL109681, ALPI, CALD1,
PGD, RIMKLB, LOC100652768, PIKFYVE, ERGIC2, AK022839, LIPA, THAP11, GLRX, RNGTT, PPID, CCNK, CCDC92, PSMD13, TSHZ3, AF216077, AF075057, RPS23, GUSBP4, AB028949, PAIP1, AK000797, MGAT5, CASP2, LMO4,
XYLB, AK000831, ALDH18A1, GRB10, ASF1A, NIN, ZNF211, SLC4A3, SUZ12, BAHD1, TSHR, 19537, T47454, SEC11A, PARK7, POLN, ZNF600, GLO1, T83209, PGPEP1, AOPEP, ENPP3, RFK, U87460, TMEM69,
SELL, PLEKHG3, RNF2, Y12019, AK025851, ZNF562, MRPL46, TRHDE, ASAP2, PXYLP1, TSC22D4, CYB5D1, SREBF2, KIF13A, KDM3A, ADGRE1, PRAME, ERO1B, PIGL, PNPLA8, SCCPDH, AF307080, ATP13A3, SKI, KMT2A,
AL157478, IRF2BP1, NFIB, SSR2, KCNJ2, TAF6L, KLF3, AP3B2, PRDX6, ALDH9A1, TFE3, EPB41L4B, GPANK1, AK023682, AK026036, CPN1, AK022083, DST, NANS, ZNF451, AF009304, DUT, TPP1, ARL2BP, NTN4,
AF086225, LPAR6, RNF4, ZBTB16, TBP, ARF4, AK024126, DNAAF5, BORCS6, GPR108, MYCT1, SDHD, USP46, ZNF697, PXDC1, PTPN14, MAST1, LOC100507547, IRS2, SCAMP5, SI, SNX7, SERPINE2, NAP1L1, ATG5,
AKR1C1, GRSF1, U01925, RAB40C, PPP1R3E, TM4SF1, TMEM185B, TMEM131, PDE1B, CASP1, CIAPIN1, SCML2, NR2F2-AS1, TRAPPC2, TAF1D, ST6GALNAC6, CBR1, AL035301, RAPGEF6, EDN2, DAPK1, R3HDM2, 16667, ASIP, SRRM1,
EZH2, MLLT3, RFPL1, LRATD1, SHB, GUCY2D, HM13, UBE2D1, SIPA1L2, WBP1, EAF2, ZNF585A, ZNF134, AK024898, AF147337, CASK, CHD6, NP_043127, ZBTB43, UBE2V2, ZNF320, BCL2L1, SLC35E3, PPP1R10, 19608,
DOCK4, AF074986, AF086474, MOB4, HNRNPD, AGPAT3, U06680, FEZ1, PCIF1, DIMT1, MTF1, AL049964, ACRBP, GJB3, MTHFS, SLC25A46, SPRY2, PHF10, PROP1, RRM2B, LNX2, ID3, RAD9A, LOC100134229, CLINT1,
SPIRE1, X75693, AA428477, ZYG11B, RAB6A, PABPC4, RPN2, KIAA0232, MED27, UAP1L1, CDIP1, ZSWIM8, LACTB2, EXT2, NCLN, CA11, SLC35E2A, LOC100506639, GABPA, ALDH1A3, CAMKMT, GPR171, HEATR5B, PAM, SART3,
SETD4, RHPN2, 17225, ZNF721, KLHL24, ATP6V0A2, JMJD7-PLA2G4B, FASN, CCDC6, ABCA12, COG6, ZNF880, WWC1, CYTL1, CLN5, SLC2A5, CLCA2, YWHAB, CHMP5, COMMD5, CLEC4E, RABL2B, ZNF346, DR1, ZNF281,
PAX1, AP3M2, FBXO31, SCFD1, ACAD8, CYP4F8, GAD1, WWOX, THAP10, AF075011, PCID2, IKZF5, MZF1, CAMSAP2, MARF1, MLYCD, SEC61B, IKZF1, LUC7L, 19194, OBI1, UPK2, ATP11A, RNF139, POLR2H,
RPS12, ZNF195, CAMSAP1, RBMS3, GCNT1, FRS2, NR2C2, 4459, SNHG29, GTF2E2, HMGB2, SERF1A, CDK17, AA426053, NHLRC2, STAU2, ALOX12P2, GUF1, CRAMP1, AK025291, CASD1, SNAPC1, ATP5F1E, HDAC8, CACNA1D,
DBT, UGT2B10, DYRK2, BMERB1, AF085890, GOLGA7, RBM26, DLGAP4, AF075102, CNTN3, PHF23, MRPL33, BEX3, TM9SF2, RNF103, STK39, IDE, SSR3, SDF4, SERTAD4, CBLL1, RPS19BP1, DHX29, QTGAL, 3193,
CYFIP2, MED23, CCNDBP1, MARCHF5, IL18, WASHC2C, PALD1, BAIAP2L1, 19122, VMA21, SYT9, SEC22B, DDX3Y, TUBB4B, CLN6, ZNF264, FZD5, AF009282, IL20RA, AF086044, SCAF11, MIMS1, KAT6B, CCNO, WIPI1,
TIGAR, PTPRK, HES2, OGA, HOXD8, LEPROTL1, TMEM115, PARG, VRK1, RNPEP, MYO6, FOSL2, BTG1, ART3, GDF15, ESRRA, BTG3, FXYD3, IL9R, REXO4, RAB11FIP5, ENTR1, ETNK1, KDSR, TCEANC2,
PRLR, GIN1, STK38L, MYCBP2, RPS6KB1, B4GALT5, CEP63, PRMT8, PLEKHH1, RPS3A, ZNF300, MXI1, ZCCHC2, UBE4A, S100G, ATP10B, HEXIM1, RNASE4, NCDN, U31738, DNA2, BRWD1, AB040967, DHRS7B, TMEM14A,
COPG2, AW511174, TRIM22, S100A8, KCNJ5, FKBP9, UCP3, TMX3, HTR3B, NR2C1, PCLO, PSMA3, VSIR, PEX11B, HSD11B2, ATP10D, ACTR8, ARHGEF38, TRAF3, FIS1, TRIM66, AGFG1, SLC5A3, LUZP2, ZKSCAN8,
AF086498, HPGDS, AF009324, TUBB3, ZNF655, HOOK1, ERG28, HIF1A, AKR1B10, SRSF5, C11orf58, GZF1, SP3, SLC35C1, PIP4P1, MAP4K4, FPR2, AL109784, AK024999, SH3BGRL, KCNMB1, AK027173, NDRG1, CHMP2B, SNX5,
HCLS1, BHLHE40, AL110125, TBPL1, SAE1, RUNX1T1, AKAP11, ACVR2B, ZSCAN32, IFIH1, FOXF1, MRPS33, IK, TAF12, H2BC21, SIRT1, SMDT1, PARP1, MS4A6A, KLHDC2, RIN1, GASK1B, NCAPH, NADK, BCOR,
UQCRQ, AK022947, AF085838, URB1-DT, MLLT10, CMKLR2, RPL27, AF130094, DUSP22, ABHD2, UNC119B, EP400, GAS5, ARRDC4, SKP1, CYTH2, ATP6V1A, LIMK2, AA394236, TIMM17A, SQLE, CLIP3, CPNE1, INHBB, YTHDF1,
SUCLG1, AL110237, ZNF12, ASAH1, 17422, SEC23B, 19747, ZNF432, PITPNM3, ZNF189, ITGBL1, ZFAND5, ARHGAP5, KRT85, CLCN3, SEC23A, AK022198, PDLIM1, PIP4K2C, U61094, ZHX2, CHD8, MCCC2, MLXIP, C6orf62,
PSMD14, SPPL3, SLC7A11, MOGS, SLITRK6, ELF2, ZNF280C, PEX7, RHOT1, PCNX1, MTR, UGT2A1
